Gene set: CRCGN011_HEPG2_24H:I21
Species: Homo sapiens
Database: Harmonizome dataset Carcinogenome Chemical Perturbation Carcinogenicity Signatures
Description: sulforaphane 4.99 um perturbation at 24 h in HEPG2 (Carcinogenome)
Set type: small molecule perturbation
Association: gene-small molecule perturbation associations by differential expression of gene following small molecule perturbation
Measurement: gene expression by L1000 assay

Increased expression (124):
LCN2, TXNRD1, CYCS, RPP38, MYLK, ADRB2, INPP4B, BIRC2, KIFBP, E2F2, TLR4, NOTCH1, P4HTM, ABHD4, GARRE1, CASP10, UGDH, KEAP1, SQOR, PLSCR3, SSBP2, FAM222B, SAA2, JADE2, PIH1D1,
HOOK2, MMP7, ZBTB25, NFATC4, ABCB6, INPP1, TIAM1, ERCC6, FOSL1, GMPR, TRIB1, NDUFA8, NMU, LUZP4, ASB6, KLC3, PARP2, PRELP, MRPL42, IDO1, PSTPIP2, IKBKE, NSMF, TESPA1, LOC122526780,
ANKRD1, CHAC1, GLRX, ZNF672, GJB4, MAGEC1, RPP30, NOS1AP, TMEM126B, MRPL35, TNIP1, DKK1, PFDN2, NR4A2, TFCP2L1, APBA1, GPR173, TCF20, HLA-DRA, NECAB2, SCYL3, SLC12A7, HBE1, COLEC10, GTPBP3,
MRPS17, KLF1, WDR4, MED31, SLC24A4, GPR132, IL22, GYPB, KCNA1, RGS10, DAO, RMDN3, COX10, GRIN2A, DRP2, IFNA7, TNFSF12-TNFSF13, GATA1, TRIM31, SQSTM1, SEMA7A, KRTAP5-2, ADCYAP1, EDA2R, POLR1G,
DHDDS, CXCR1, RASSF7, CDC123, CHRM2, MISP, OR10H3, MS4A5, CLTA, FAM124B, CORO2A, PEX19, HLA-DMB, GLB1, WNT2, IQSEC3, LHX6, STIM1, DLEC1, MAPKAPK5, CTSS, PREB, PSMG1, CHD9NB

Decreased expression (79):
IARS2, MAPK13, PEG10, COG7, PLK1, CASP7, PGM1, HMGCS1, LDHD, PPP2R5E, CD320, EIF5, CCNB2, TLCD3A, GNAS, TWF2, NRIP1, C5, AZGP1, TBC1D31, SLURP1, ARL6IP1, WASF1, PLCB3, HMGCR,
KIF22, GTF3C1, RNF167, BCL7C, SLC7A5, ELOVL4, SOBP, FABP5, P3H4, SLC61A1, USP11, ATAD2, LOC124907782, PPP4C, MATN2, MSMO1, IL36RN, ROBO1, SNX17, PSME1, UBFD1, PLP2, SQLE, FARP2, CNIH3,
MANF, KLHDC2, CCNG2, PPP2R1A, CARHSP1, NAP1L2, OXR1, DDIT4, GTF2F2, HPGD, VKORC1, CCL21, FBRS, REEP5, MARF1, YPEL1, MICAL3, TMEM267, ARHGAP17, RFWD3, REXO5, HERPUD1, RANBP9, PALB2, WDR26,
MAMLD1, DOCK3, ZNF155, SGCE
